Organism: Homo sapiens
Source: CM4AI KOLF21J CRISPRi Gene Perturbation Atlas, Harmonizome

Up-regulated genes (192):
ANKRD53, MINDY4B, PCDHB3, PCDHA11, ROPN1B, COL4A5, ESCO1, CTF1, SYTL4, SPATA31H1, CFAP157, COL17A1, GZMA, DDC, MYMK, TRAF1, IL11, GOLGA8N, ITGB7, TCEA3, MGAM2, CIROZ, IZUMO3, ARMC12, PPEF2,
AFF3, SMIM45, DNAI2, GPR171, PTPN13, CLDN9, HS3ST6, KCNK7, CAMP, CD27, SLC22A16, TPSD1, AGAP2, NPAS4, DYTN, H3-7, TMEM31, PDPN, CCNI2, ZFP57, GGT6, KLF1, TMEM52B, POTED, ANXA2R,
BCAR3, CFAP47, ATP10B, SLC19A3, ISL2, HSD17B13, TMEM176A, GNG8, CATSPERH, KRTAP10-2, RFTN1, C6orf58, MBOAT7, NMD3, NPIPA8, BHMT, OR1B1, TAF9B, VWA3A, CYP3A4, OR10A2, LMOD3, DLX4, MS4A5, C14orf180,
SLC11A1, RDH16, PTPN7, RNF182, PPBP, CEP112, EPHA3, BLK, ADAM29, GDPD3, OR2T8, NXPE1, CLEC6A, PDK4, LRP5, CCNB3, BTNL8, FAM107A, AKR1C1, MYO1G, DSCAML1, OR2A12, SH3GL2, ASCL3, PABPC1L2A,
HRH1, SLC22A7, C1QTNF9B, ARHGAP15, PLAAT4, B3GNT6, CASQ2, HIGD1C, PCTP, CENPE, TNFSF10, AGR2, HDAC11, MYG1, CHN1, SIGLEC15, WFDC13, RAB6D, SMIM41, CADM3, MAP3K10, ALPK2, RNF113B, NT5C1B, MIOX,
TYROBP, SIGLEC14, PRSS1, GLT6D1, MAP3K7CL, CHRM4, SOX18, LRRC46, DMBX1, PPM1H, FAM135B, HNF4A, CELA2A, MFSD6L, LYL1, CFAP107, CSTA, NVL, HIC1, UPK1B, ZNF441, AMIGO1, XRN1, GSG1, RERGL,
CFAP206, PCYOX1, NUPR1, IL5, CMTM5, RAB36, C1orf52, TTLL2, EDN3, SLC45A2, UVRAG, TMEM88, TBC1D3L, NMBR, DDX60L, MIA, ZNF76, TMIGD2, KCNA5, CIBAR2, IL18RAP, SMIM43, KMO, CABP4, KRT32,
THEM6, PRSS33, RGL4, GCKR, SLC6A18, NEURL3, VWF, ZNF705G, SLC6A1, DUSP29, TBC1D10C, S100P, TF, MEPE, PTCRA, CD22, VCX3B

Silenced gene: NBR1
